Organism: Homo sapiens
Source: Harmonizome dataset LINCS L1000 CMAP Chemical Perturbation Consensus Signatures
Set type: small molecule perturbation
Association: gene-small molecule associations by differential expression of gene following small molecule perturbation
Measurement: gene expression by L1000 assay

Increased expression (325):
CASR, RPL13, MLEC, RIMS3, RPS6, LGMN, AOC1, FUT3, TUBA8, MYBPC3, MRPL12, SNCB, B3GNT4, FUT6, RPS14, DNAJA4, RNASET2, CRYAA, NTSR1, TGM5, SYN1, SLC17A5, DNASE1L3, MAPRE2, TOM1L2,
NDRG4, SLC29A3, SYT2, CDX1, ATP13A2, ILK, ARHGAP44, SSBP3, SEMA3G, KCNC1, DPF3, IVNS1ABP, RAC2, VPS13D, CSNK2A2, ZNF669, CHMP1B, P2RX4, MSRA, GPA33, SPTBN1, MAPT, MCC, MYH7B, RPS15,
CYTH2, EIF5A, SLC13A3, GNG3, LRRN2, ATP2B3, SNN, SLC22A8, CAMK2A, RNF31, NOX1, THRAP3, THEMIS2, GPI, RPS13, PPP1R17, SLC8A2, PTH1R, SOD1, IDH2, EYA3, RASL10A, NEUROD6, RNF186, PKD2L1,
RPL29, SLC35C1, SV2A, RND2, MEGF8, GPR137, LEFTY1, ARID3B, ZC3H7B, CHRNB1, WDR4, ADRA2B, RAB3A, MDN1, PCYOX1, C1QBP, PABPC4, CUBN, PAFAH1B3, DOC2A, CLCN2, TAF6L, LHX6, LIMD1, CLDN17,
INE1, CBL, SEPTIN4, CNTN2, ATP1A1, RPS8, ATP8B2, ADPRH, UBE2G2, GET1, ABR, BLTP2, CYP26B1, TET3, REM1, AHCY, NHLH2, AKIRIN1, LIG1, SNX17, FAU, CNNM2, DOP1B, AKAP12, TTC39A,
RPL6, B3GNT2, TSPY1, POU5F1B, CEACAM4, PHLPP2, NXPE4, NAT2, TEX13B, GNAO1, GIPC2, DNAH2, STAT3, CAMKMT, LIMK1, RBBP4, RHOH, CPEB1, MPO, RPS7, ALDH18A1, PLEKHJ1, CREB3, MXD3, CRHR1,
ARHGEF15, PARM1, F3, ACTL6B, PPP2R1A, CHPF2, TCP1, HIF3A, MOCS3, HLA-DOA, UBE2M, MRAS, NIPAL2, TAOK2, PTPN1, SAMD4B, ADAM20, REEP2, CNTNAP1, GABRA1, ALAD, CFAP74, SIT1, AQP7, IHH,
GPR52, ZCWPW1, IL22RA1, RPL18, RPL3, IFT22, SCN3B, TAF10, CACNB1, STMN2, LLGL1, CA7, ELK1, VAPB, NKX2-5, STAT2, PIGR, RAB3IL1, S1PR1, DHDDS, CSDC2, ADRB3, UGT2B28, NTSR2, ZIM2,
DPP3, PYY2, CDK18, BAK1, DBNDD1, TOMM22, CYB5B, DIPK2B, KRT76, BFSP1, LRRC41, STOM, VRK3, SDK2, KCNQ3, MUC2, KLK1, VSNL1, EIF2S3, RAPGEFL1, IFNA17, GRIN2C, OR2H1, OXA1L, NPHS2,
FOXH1, ETHE1, SELENOW, USP2, HPCAL4, MT4, ZFTRAF1, TNFSF18, POLG, MAS1, EPS8L2, ARFIP2, FRMD1, GPR35, KMT2D, PYGB, ATOH1, TMEFF1, ZNF286A, ZDHHC24, APOE, RPL24, PIP4K2B, PLD1, NDUFA10,
RGCC, HDAC11, PLA2G2D, ACSM5, ORAI2, PGAP1, TSPAN32, CDT1, AQP8, DDX51, CELP, KCNQ1, UGT2B17, TMED9, PAX7, TERT, CLIP2, SLC8B1, MYBL2, SPHK2, AP1S2, OR3A3, STX3, TOP6BL, CPNE6,
GSR, GFOD2, TMEM53, INA, OR7A5, ME2, CDHR1, ARHGDIG, ERICH1, SIGLEC5, DNAH3, AVPR1B, LINC01260, RFX2, PTAFR, ASPA, CARD8, EDN2, TRAK1, TPSG1, GCK, TRAPPC6A, PSMD8, CAV3, ICOSLG,
PLP1, CALB2, KLHL1, KIF5A, TRPM6, SYP, PARD6A, SLC6A16, ZFPL1, ATP5MC3, FRMD8, AP3B2, AURKB, TTC19, CCL22, YWHAQ, EPS8L3, PAMR1, MADCAM1, CHIT1, SH3BP1, RAB6B, TUBB2A, TADA3, KIF25

Decreased expression (307):
ATF5, ADAM8, ABI3BP, TPM1, SLC11A2, KERA, AKR7A2, SOX30, FBXO4, CD320, MYEF2, MOCOS, RPS15A, SYCP2, LINC00588, MAGOHB, GNGT1, MCF2L2, COL8A2, TBL1X, IL26, MORC1, GNA12, ODAM, TPSAB1,
STAG2, RPL22, ZNF81, RNPS1, CYP7A1, CEL, NSUN7, TMEM97, GP6, FGF12, VNN2, ELF2, ANKRD28, NXN, CCDC144A, FBXL7, MMP1, KIF26B, ZNF80, HERC4, KNL1, OPRM1, FRK, CYSLTR1, UFSP2,
GNPTAB, LRP2BP, AQP9, CDC45, FAM186A, ADAM2, TOM1L1, GTPBP10, BCL2A1, DDIT3, TPD52L2, CCN4, SEMA3A, HRH4, PPP4R2, CYP7B1, RRP15, DTWD1, MMP13, HSD17B11, RNF17, PHOX2A, PAX4, USH2A, ZNF234,
CNTN5, COL6A2, KRT31, PTGS2, PLSCR2, STAMBP, NIN, ITK, NLRP1, ZNF148, TRPV5, TLL1, CORIN, IQCH, KRT34, GALR1, GTPBP2, BTC, NCR1, LIPC, ZBTB6, THSD4, CXCL1, RAC1, DERA,
PDZRN3, KIN, PF4V1, STEEP1, TRAPPC3, IL17A, GCNT2, ARHGEF26, C1R, SLC25A17, GNG11, PDGFC, LGALS8, GLT8D1, CSF3R, TM4SF4, SGCD, EPHX3, ARL15, RFPL1, CNTLN, ZNF467, ZNF484, TRPC5, ZNF254,
AP4E1, FCGR3B, EPHA7, RAB9BP1, GSAP, TMOD2, MANSC1, CCDC121, MAP3K8, FCGR2A, NOTCH2NLA, MMP2, ECI1, TAS2R10, SULT1E1, MMP20, CXCR2, PPEF2, MS4A2, TMC5, PTPRC, MC3R, XCR1, NPVF, SLC11A1,
WIPF1, SORD, AZI2, NEK1, SNAI2, PDE6C, HTR2C, PPBP, ZNF157, RBM22, IFNA5, NDE1, THAP9, ROBO1, RABGAP1L, ARHGAP25, DYNC2H1, CXCL3, SELPLG, PIWIL1, PLEKHA5, GRM5, EMP2, ZNF492, H2BC13,
ABCC10, AIPL1, ZNF41, MAGEB3, SNW1, PTPN13, DDX43, MOS, MCM6, ANKRD36BP2, RBPMS, IL9, STAG3L4, SMC5, MMP27, BLZF1, PICALM, LMO7, CLOCK, GRHPR, KRTAP2-4, PBX1, SEMA3D, MYT1, PTGFR,
FOXF2, DCN, H2BC21, NID2, RPS27A, CHML, SRD5A3, PTPN22, ZWINT, EDNRA, SMIM14, SOCS5, IL7R, KPNA5, ADAM3A, DHFRP3, CHIA, N4BP1, CD2, PDZRN4, EPPIN, ZNF780B, MLH3, DUT, CLDN4,
GLP2R, TUBB1, HCRTR2, ABCC9, MAGEA1, LRRC17, CYLC2, ITGAM, IL24, GUCY2F, CT62, CILK1, EML3, TOP3A, DPP4, IFNA1, BASP1, IL3, HMGXB4, PRPS1L1, ZNF674, CREB5, SCRN3, FSTL1, BTN1A1,
COL16A1, POU2F3, FERRY3, SEC22A, CLEC7A, SLC38A6, HAVCR1, MAP3K13, KRTAP1-3, TNFAIP2, USP32, SHLD2, CLCA3P, CENPU, CFAP43, CTAGE1, EVC, CFAP68, PHF20, CTSL, SYCE1L, EPHB4, H4C1, SFN, GCM2,
EHHADH, C2CD5, NLGN4Y, EXOC6B, STK3, TMEM100, ZNF770, MTMR7, TRPC4, COL21A1, LMF1, ISLR, ATF1, SNX2, RGS1, IL1A, CDC14B, MICAL2, APOOL, VEGFC, CA10, CEP63, RAG1, ZNF480, ZNF214,
ZNF287, FN1, TMEM254, BIRC2, IFNA16, NBL1, CXCL13

Gene set: BRD-K02159857
